Organism: Homo sapiens
Source: Enrichr library LINCS L1000 Chem Pert
Set type: genes differentially expressed after treatment with a drug or compound
Resource: https://clue.io/

Up-regulated or higher (21):
- ARID5B (AT-rich interaction domain 5B)
- ASS1 (argininosuccinate synthase 1)
- CLU (clusterin)
- EFNA1 (ephrin A1)
- EPAS1 (endothelial PAS domain protein 1)
- FCGBP (Fc gamma binding protein)
- FZD7 (frizzled class receptor 7)
- GAS1 (growth arrest specific 1)
- GPNMB (glycoprotein nmb)
- HILPDA (hypoxia inducible lipid droplet associated)
- ID3 (inhibitor of DNA binding 3)
- ISYNA1 (inositol-3-phosphate synthase 1)
- KANK1 (KN motif and ankyrin repeat domains 1)
- KIF5C (kinesin family member 5C)
- MMP3 (matrix metallopeptidase 3)
- NOL3 (nucleolar protein 3)
- PEX11A (peroxisomal biogenesis factor 11 alpha)
- RARRES1 (retinoic acid receptor responder 1)
- SCYL3 (SCY1 like pseudokinase 3)
- SYNE2 (spectrin repeat containing nuclear envelope protein 2)
- UBR7 (ubiquitin protein ligase E3 component n-recognin 7)

Down-regulated or lower (58):
- ADAM28 (ADAM metallopeptidase domain 28)
- ADH1B (alcohol dehydrogenase 1B (class I), beta polypeptide)
- ADRB2 (adrenoceptor beta 2)
- AGR2 (anterior gradient 2, protein disulphide isomerase family member)
- AMIGO2 (adhesion molecule with Ig like domain 2)
- AREG (amphiregulin)
- ARPP19 (cAMP regulated phosphoprotein 19)
- CCND1 (cyclin D1)
- CD24 (CD24 molecule)
- CD36 (CD36 molecule (CD36 blood group))
- CRISP3 (cysteine rich secretory protein 3)
- DUSP4 (dual specificity phosphatase 4)
- DUSP6 (dual specificity phosphatase 6)
- EGR3 (early growth response 3)
- EMP1 (epithelial membrane protein 1)
- EPHA2 (EPH receptor A2)
- EPHA3 (EPH receptor A3)
- ETV1 (ETS variant transcription factor 1)
- FABP4 (fatty acid binding protein 4)
- FOLR1 (folate receptor alpha)
- FOSL1 (FOS like 1, AP-1 transcription factor subunit)
- G0S2 (G0/G1 switch 2)
- HBEGF (heparin binding EGF like growth factor)
- HMGA2 (high mobility group AT-hook 2)
- IER3 (immediate early response 3)
- INHBA (inhibin subunit beta A)
- ITGBL1 (integrin subunit beta like 1)
- JUN (Jun proto-oncogene, AP-1 transcription factor subunit)
- KCNN4 (potassium calcium-activated channel subfamily N member 4)
- KLF10 (KLF transcription factor 10)
- KLF6 (KLF transcription factor 6)
- LEPR (leptin receptor)
- LGALS3BP (galectin 3 binding protein)
- MAFF (MAF bZIP transcription factor F)
- MARCKS (myristoylated alanine rich protein kinase C substrate)
- MBP (myelin basic protein)
- MCL1 (MCL1 apoptosis regulator, BCL2 family member)
- MEOX2 (mesenchyme homeobox 2)
- MICAL2 (microtubule associated monooxygenase, calponin and LIM domain containing 2)
- MYC (MYC proto-oncogene, bHLH transcription factor)
- NAV3 (neuron navigator 3)
- PHLDA1 (pleckstrin homology like domain family A member 1)
- PHLDA2 (pleckstrin homology like domain family A member 2)
- PMAIP1 (phorbol-12-myristate-13-acetate-induced protein 1)
- PTPRN2 (protein tyrosine phosphatase receptor type N2)
- RBM3 (RNA binding motif protein 3)
- SMURF2 (SMAD specific E3 ubiquitin protein ligase 2)
- SOX9 (SRY-box transcription factor 9)
- SPRY2 (sprouty RTK signaling antagonist 2)
- STX1A (syntaxin 1A)
- TFF3 (trefoil factor 3)
- TFPI2 (tissue factor pathway inhibitor 2)
- THBS1 (thrombospondin 1)
- TLR4 (toll like receptor 4)
- TM4SF1 (transmembrane 4 L six family member 1)
- TRD (T cell receptor delta locus)
- TRDV3 (T cell receptor delta variable 3)
- TSPAN12 (tetraspanin 12)

Gene list: LJP006 MDAMB231 3H-PD-0325901-3.33
